# CPC013 PC3 6H-BRD-K68202742 (trichostatin a)-10.0

Organism: Homo sapiens
Source: Enrichr library LINCS L1000 Chem Pert
Set type: genes differentially expressed after treatment with a drug or compound
Resource: https://clue.io/

Up-regulated or higher (223):
A4GALT, AAK1, ABI2, ABR, ACADL, ACKR4, ACLY, ADCK2, ADH5, AHCYL2, AKAP17A, AKAP8L, AKR1C2, AKR1C3, ALAD, ALDH7A1, AMZ2, ANGEL2, ANKRA2, ANXA2, AP1G2, AP1S1, AP2B1, AP3S2, APBB2,
APMAP, APOA1, APOE, APOF, APOOL, ARHGAP28, ARID1A, ARID4B, ARIH1, ARL4C, ARL4D, ASIP, ATP6V0A2, ATP6V1D, ATXN2L, AVEN, BAP1, BAX, BBIP1, BCL7C, BEST2, BHMT2, BIN3, BMP15, BMP3,
BNIP3, C10orf95, C11orf71, C1QA, C1QB, C2CD2L, CA12, CA4, CA5BP1, CACNA1D, CACNB2, CALCRL, CALD1, CAPN9, CAPRIN1, CAT, CCDC144A, CCDC59, CCKBR, CCNA1, CCND1, CCND2, CD33, CD4, CD58,
CD8B, CDC14B, CDK13, CDKN2A, CEP68, CEP72, CFH, CHMP4A, CHRDL1, CIB2, CLCN7, CLEC16A, CLEC4A, CLU, CNNM3, COL18A1, COL1A1, COPS7B, COPS8, COPZ2, CORO1A, CPNE6, CREG1, CRISP1, CS,
CTBP2, CTSS, CXCL11, CXCL3, CXCL5, CYP2A6, DAP, DDX52, DGKE, DHRS12, DHX38, DICER1, DMTN, DNAH3, DNMT3L, DR1, DRD1, DST, DTX2, EDA, EDEM3, ELK1, EMG1, ENPP1, ENSA,
EPOR, EPS8L1, EXOG, FBXL12, FBXL14, FBXO24, FLNA, FNDC4, FOSL2, FOXC2, FUT1, GABRA6, GADD45A, GALC, GINS3, GNAI3, GNB5, GOLGA1, GPR22, GRK6, GTF2E2, GTF2H3, H2AX, H2BC8, HDAC6,
HES1, HIC2, HLA-DRA, HSPH1, HTR5A, IFI44L, IGFBP1, IGHM, ISOC1, ITSN1, KAT7, KAZN, KCND3, KCNJ13, KCNK7, KHDRBS3, KLHL35, LAMA3, LAMP1, LAP3, LEPR, LHFPL6, MAP3K4, MELK, MIA2,
MPIG6B, MTERF3, NABP2, NAXD, NEU2, NEUROG3, NOTCH1, NPEPL1, NPHS1, NPTN, NPTX1, NPY, NRXN3, NUDCD3, OGFRL1, PAGR1, PATJ, PGM1, PLS1, PPP2R5D, PRCP, PROS1, PRY, PSEN1, PTK2B,
PTPRC, PTPRF, RETREG2, REX1BD, RREB1, RSU1, SLC17A7, SPIDR, STUM, TAF7L, TAF9B, THAP12, TMEM230, TMEM97, UBE2C, VCAM1, VWA7, WASHC3, ZNF586, ZNF593, ZNF813, ZNF816, ZNF91

Down-regulated or lower (131):
- AASDHPPT (aminoadipate-semialdehyde dehydrogenase-phosphopantetheinyl transferase)
- ACSBG1 (acyl-CoA synthetase bubblegum family member 1)
- ACTR2 (actin related protein 2)
- ACTR5 (actin related protein 5)
- ACVR1 (activin A receptor type 1)
- ADD3 (adducin 3)
- ADSL (adenylosuccinate lyase)
- AHR (aryl hydrocarbon receptor)
- AHSP (alpha hemoglobin stabilizing protein)
- ALX3 (ALX homeobox 3)
- AMACR (alpha-methylacyl-CoA racemase)
- AP1M2 (adaptor related protein complex 1 subunit mu 2)
- APOBEC3G (apolipoprotein B mRNA editing enzyme catalytic subunit 3G)
- ARHGAP25 (Rho GTPase activating protein 25)
- ARHGAP32 (Rho GTPase activating protein 32)
- ARHGAP44 (Rho GTPase activating protein 44)
- ARHGEF40 (Rho guanine nucleotide exchange factor 40)
- ARID4B (AT-rich interaction domain 4B)
- ARIH2 (ariadne RBR E3 ubiquitin protein ligase 2)
- ASXL2 (ASXL transcriptional regulator 2)
- ATP2A3 (ATPase sarcoplasmic/endoplasmic reticulum Ca2+ transporting 3)
- AURKA (aurora kinase A)
- B3GALT1 (beta-1,3-galactosyltransferase 1)
- BAHCC1 (BAH domain and coiled-coil containing 1)
- BBIP1 (BBSome interacting protein 1)
- BBS4 (Bardet-Biedl syndrome 4)
- BHLHE40 (basic helix-loop-helix family member e40)
- BMP4 (bone morphogenetic protein 4)
- BMP7 (bone morphogenetic protein 7)
- BPHL (biphenyl hydrolase like)
- BRF2 (BRF2 general transcription factor IIIB subunit)
- C1orf56 (chromosome 1 open reading frame 56)
- C2CD2 (C2 calcium dependent domain containing 2)
- CADM4 (cell adhesion molecule 4)
- CAMSAP2 (calmodulin regulated spectrin associated protein family member 2)
- CASP3 (caspase 3)
- CCHCR1 (coiled-coil alpha-helical rod protein 1)
- CCNB2 (cyclin B2)
- CD84 (CD84 molecule)
- CDC14A (cell division cycle 14A)
- CDC14B (cell division cycle 14B)
- CDKN1C (cyclin dependent kinase inhibitor 1C)
- CISD1 (CDGSH iron sulfur domain 1)
- CLDN7 (claudin 7)
- CLK4 (CDC like kinase 4)
- COL4A6 (collagen type IV alpha 6 chain)
- CRLF2 (cytokine receptor like factor 2)
- CROCC (ciliary rootlet coiled-coil, rootletin)
- CSPG5 (chondroitin sulfate proteoglycan 5)
- CUL9 (cullin 9)
- CYFIP2 (cytoplasmic FMR1 interacting protein 2)
- CYLD (CYLD lysine 63 deubiquitinase)
- CYP1A1 (cytochrome P450 family 1 subfamily A member 1)
- CYP2A7P1 (cytochrome P450 family 2 subfamily A member 7 pseudogene 1)
- DAXX (death domain associated protein)
- DCAF6 (DDB1 and CUL4 associated factor 6)
- DDAH2 (DDAH family member 2, ADMA-independent)
- DDX3X (DEAD-box helicase 3 X-linked)
- DKK3 (dickkopf Wnt signaling pathway inhibitor 3)
- DMAC2L (distal membrane arm assembly component 2 like)
- DNAJC4 (DnaJ heat shock protein family (Hsp40) member C4)
- DNAJC6 (DnaJ heat shock protein family (Hsp40) member C6)
- DNASE1L1 (deoxyribonuclease 1 like 1)
- DYRK1B (dual specificity tyrosine phosphorylation regulated kinase 1B)
- EHD1 (EH domain containing 1)
- EIF3M (eukaryotic translation initiation factor 3 subunit M)
- EIF4G1 (eukaryotic translation initiation factor 4 gamma 1)
- ELAVL1 (ELAV like RNA binding protein 1)
- ELF5 (E74 like ETS transcription factor 5)
- EPHA2 (EPH receptor A2)
- ERAP2 (endoplasmic reticulum aminopeptidase 2)
- EVI2B (ecotropic viral integration site 2B)
- EXOSC4 (exosome component 4)
- FGA (fibrinogen alpha chain)
- FHL1 (four and a half LIM domains 1)
- FOXG1 (forkhead box G1)
- GABRP (gamma-aminobutyric acid type A receptor subunit pi)
- GAPDH (glyceraldehyde-3-phosphate dehydrogenase)
- GAS2 (growth arrest specific 2)
- GNAS (GNAS complex locus)
- GNPDA1 (glucosamine-6-phosphate deaminase 1)
- GPHN (gephyrin)
- GRIN1 (glutamate ionotropic receptor NMDA type subunit 1)
- H2AC8 (H2A clustered histone 8)
- H3C8 (H3 clustered histone 8)
- HLA-DMA (major histocompatibility complex, class II, DM alpha)
- HMG20B (high mobility group 20B)
- HRH3 (histamine receptor H3)
- HROB (homologous recombination factor with OB-fold)
- HS3ST3A1 (heparan sulfate-glucosamine 3-sulfotransferase 3A1)
- IFNA2 (interferon alpha 2)
- IL4R (interleukin 4 receptor)
- IL6 (interleukin 6)
- IRF5 (interferon regulatory factor 5)
- JMJD6 (jumonji domain containing 6, arginine demethylase and lysine hydroxylase)
- JPT2 (Jupiter microtubule associated homolog 2)
- KNG1 (kininogen 1)
- LINC00597 (long independently transcribed non-coding RNA 597)
- LINC01565 (long independently transcribed non-coding RNA 1565)
- LPGAT1 (lysophosphatidylglycerol acyltransferase 1)
- LYRM1 (LYR motif containing 1)
- MAPKAPK2 (MAPK activated protein kinase 2)
- MAVS (mitochondrial antiviral signaling protein)
- METRN (meteorin, glial cell differentiation regulator)
- MTCL1 (microtubule crosslinking factor 1)
- MYO1F (myosin IF)
- NIPSNAP1 (nipsnap homolog 1)
- NIPSNAP2 (nipsnap homolog 2)
- NMT1 (N-myristoyltransferase 1)
- NRAS (NRAS proto-oncogene, GTPase)
- NTRK2 (neurotrophic receptor tyrosine kinase 2)
- NUP133 (nucleoporin 133)
- NUS1P3 (NUS1 pseudogene 3)
- NUSAP1 (nucleolar and spindle associated protein 1)
- OXCT1 (3-oxoacid CoA-transferase 1)
- P3H2 (prolyl 3-hydroxylase 2)
- PCM1 (pericentriolar material 1)
- PRDX6 (peroxiredoxin 6)
- PRR15L (proline rich 15 like)
- PSMD2 (proteasome 26S subunit ubiquitin receptor, non-ATPase 2)
- PTPRK (protein tyrosine phosphatase receptor type K)
- RECK (reversion inducing cysteine rich protein with kazal motifs)
- RFX5 (regulatory factor X5)
- RPN1 (ribophorin I)
- RUVBL1 (RuvB like AAA ATPase 1)
- SH3BP5 (SH3 domain binding protein 5)
- SMIM2 (small integral membrane protein 2)
- TMCO1 (transmembrane and coiled-coil domains 1)
- TRMT5 (tRNA methyltransferase 5)
- TSPAN4 (tetraspanin 4)
- UBE3C (ubiquitin protein ligase E3C)
